NDUFB9
Homo sapiens, Harmonizome dataset LINCS L1000 CMAP CRISPR Knockout Consensus Signatures

NADH dehydrogenase (ubiquinone) 1 beta subcomplex, 9, 22kDa.  (NCBI Entrez Gene Database, 4715)

Link: https://ncbi.nlm.nih.gov/gene/4715
Set type: gene perturbation
Association: gene-gene associations by differential expression of gene A following perturbation of gene B
Measurement: gene expression by L1000 assay

Increased expression (249):
TBX2, PLA2G2A, RPS4Y1, SPINK1, CES1, MECOM, NFKBIE, TGM2, EMP1, MGP, ADH1B, ATF3, MFAP4, MAGEA3, TNS3, CASP10, TSPAN7, IKBKE, C4BPA, CHP1, EGR1, CARMIL1, TMEM100, AGR2, SPRY1,
GPX2, TSC22D1, OLFML2A, NRCAM, AKR1B10, CADM1, GALNT12, MAGEA12, C1R, NEDD9, KDM5D, ASPN, SCGB1A1, SCD5, GBP2, SSX1, FRS2, SFTPC, CD163, TNFSF10, MAOA, BCHE, LCP1, UBE2L6, ITM2C,
SRD5A1, CFTR, ADGRG2, OPHN1, TSPAN8, CHRDL1, PTCH1, SLC26A2, C1S, ELN, FCN3, GPRC5A, SPARCL1, HPGD, CAV1, FMOD, MMP12, LBH, TASP1, LAMA4, CLPX, NUDT9, SFTPD, FXYD6, IFITM1,
SLPI, PMM2, GCLC, PRR5, CTNNAL1, REG1A, SPTBN1, COPS7A, TDO2, FOXF1, DYNLL1, PRPS2, ADGRF5, DUSP5, EGFL6, SRPX2, PARP4, VSIG4, PGC, H2BC12, SERINC5, KANK2, PCDH17, SERPING1, HOPX,
ACSL5, MREG, ID1, MYH11, CMAHP, CD58, PLEK2, CYP3A5, TCIM, CASP1, ITGA6, DST, CCL20, REG3A, CPB2, TLCD3A, DPYSL3, CFH, AKR1C2, HLA-DRA, CASP4, CD34, EIF1AY, CTSE, RBPMS,
DMBT1, CLIP3, CNTN1, RAB11FIP1, ANXA4, IFI16, SPON1, EPHB2, TCTN2, REG1B, IGFBP4, VEGFD, ARHGDIB, SLCO2B1, SLC6A4, H1-2, PRELP, ELF3, SLC12A2, MYO1C, PLTP, FUCA1, GALNT2, PLSCR1, ID4,
HMGCS1, PLCB1, ATP9A, ZBTB35, PIM1, IL1RAP, TARS1, MGLL, PDLIM1, PODXL, TNNC1, RRAS, GAL, FGFBP1, TRIM14, SHROOM2, APOL1, CYP1A1, LAMP3, CPD, STX18, FGA, OSTF1, LGALS4, TMC5,
SELENOP, KMO, SERPINF1, ZDHHC3, ASS1, CYP2C8, CLEC3B, BCL10, COQ8A, CP, CSRP1, KRT20, CRP, FMO3, LRRC32, SP110, LAD1, MYOF, CCNA1, SINHCAF, EDNRB, SOD3, C7, JUNB, SFTPA2,
SPRED2, REEP1, NR2F2, NAMPT, SCEL, MMP7, HSD17B4, GBA1LP, PLEKHM1, SCNN1A, AKR1C1, CLIC5, IL13RA2, LIPG, LAMB1, HSPB6, CNR1, TRIB2, LDB2, PWP1, CEACAM7, TM4SF4, ACP5, TSPAN31, C6,
ADAM9, NCAM1, CYP4B1, DROSHA, DES, DEPP1, SFTPB, CRTAC1, SPRY2, FGG, PLEKHO2, FABP1, TNFRSF1A, DUOX2, C9, FKBP11, ITGA10, PTPRO, MOXD1, CASP8, LZTFL1, CAB39, CRIP2, MOCOS

Decreased expression (250):
SCGB2A2, CXCL12, CA2, KRT14, CLC, SCGB1D2, S100P, OXA1L, ANPEP, KRT5, ADI1, RNASE2, DSP, ELANE, AZU1, BBOX1, XIC, GOLGA8A, CXCL14, DCK, SCGB2A1, IRX5, MS4A3, DEFA4, CRABP2,
PRG2, SLC47A1, IARS2, HBD, COCH, RNASE3, SPOCK1, GFOD3P, S100A12, PRTN3, LDOC1, VCAN, CSTA, LTF, MAP7, CPB1, CEACAM8, IKZF1, MNDA, RASSF2, HOXC6, TOX3, NCF1C, CTSG, QPCT,
PEG10, TCN1, AZGP1, VCAM1, LSM5, FCER1A, CYFIP2, CLU, ENOPH1, EEF1A2, PEG3, BPI, PILRB, FST, SERPINI1, ZNF91, MT2A, BEX1, BANK1, CST7, LRP2, PLEKHB1, KRT17, SLC17A3, DCLK1,
CALML5, SELL, NEFH, CHST15, MGAM, LGR4, KIF1A, KCNJ16, BASP1, BCAS1, HOMER3, SLC38A1, LGALS2, EFHD1, PKD1P1, ARMCX2, LOX, PCSK1N, SMARCD3, FCN1, MOBP, DEGS1, PEBP1, HOXB2, SNCA,
LYPD3, CPE, TMEM45A, SLC6A8, ARHGEF4, KCNE4, RRAGC, VAMP1, PPBP, CTSW, PENK, SLC2A10, CCNG2, TBX3, FAM171A1, MFAP5, ST6GALNAC2, TNFAIP6, TMEM63A, MYBL1, MT1F, S100A6, ARID4A, MPO, FGFR1,
FYB1, NUSAP1, TOM1L1, TUBA4A, MDK, DHCR7, GPX1, TFF1, NUP210, NTS, PDGFC, DAD1, TRPS1, GABRP, AGPAT5, BAMBI, CITED2, RCAN1, TCL1A, PPP3CA, THBS1, ANXA3, ADIRF, SCUBE2, PGAM1,
MT1HL1, COL4A3, AP1G2, PDZK1, PPP1R16B, ATP6V0E2, RECK, GPR137B, HAS2, DNAJA3, TPP1, SSPN, PLEKHA1, ZNF331, EPHX1, APEX1, LDLRAD4, ASPA, FMO1, KLK5, KLK7, CCR7, GALNT11, AKAP8L, RYBP,
SERPINB2, RNASE6, NUPR1, MT1G, JMJD6, PADI2, PDIA6, RORA, CST3, NPIPA1, SH3BGR, PKM, SEMA6A, FTO, PPP2R3A, BRD4, CCN3, IDI1, MT1E, TTLL7, PHYH, CAPN3, TNFRSF25, TYMS, SNHG32,
PRDX2, ESR1, KLHL21, ZBED1, CGA, ITGAM, MOG, TAGLN, ADGRG1, RNF167, ALCAM, NME3, RUFY3, SLC6A14, IFRD1, COMP, SRC, RET, RHOBTB1, CDC42EP3, PCOLCE2, SLC44A4, RETN, FBXO2, EPHA4,
TRIM29, PF4, AKIRIN1, NTRK2, TPM2, NBPF10, WIPF1, CANT1, ELF5, IL17RB, F5, NAA15, MICAL1, ATP8B1, ARG1, RALGAPA1, PAX5, CXCL11, AGTR1, PSTPIP2, SMPDL3A, CDK18, ANKRD11, CALD1, FGR
